Gene list: AB-64-ZX70_0.01uM
Species: Homo sapiens
Database: Harmonizome dataset NIBR DRUG-seq U2OS MoA Box Gene Expression Profiles
Description: Dose=0.01uM, Quinacrine, Secretory Phospholipase A2 (sPLA2) Inhibitors;Cytokine Production Inhibitors;NF-kappaB (NFKB) Activation Inhibitors;TP53 Expression Enhancers targeting PLA2G2A, PRNP, TP53, PLA2G2D (Novartis, 237)
Link: https://pubchem.ncbi.nlm.nih.gov/compound/237
Set type: drug perturbation
Association: gene-drug perturbation associations by differential expression of gene following drug perturbation
Measurement: gene expression by RNA-seq

Increased expression (3):
TRMT112, ELOB, MYL2
